Set: BD-49-MD69_0.01uM
Species: Homo sapiens
Database: Harmonizome dataset NIBR DRUG-seq U2OS MoA Box Gene Expression Profiles
Description: Dose=0.01uM, Cgp-60474, CDK2 Inhibitors;Protein Kinase C (PKC) Inhibitors;CDK1 Inhibitors targeting CDK1, CDK2 (Novartis, 644215)
Link: https://pubchem.ncbi.nlm.nih.gov/compound/644215
Set type: drug perturbation
Association: gene-drug perturbation associations by differential expression of gene following drug perturbation
Measurement: gene expression by RNA-seq

Increased expression (15):
- MYL6 (myosin light chain 6)
- NDUFA11 (NADH:ubiquinone oxidoreductase subunit A11)
- ASL (argininosuccinate lyase)
- DNAJC8 (DnaJ heat shock protein family (Hsp40) member C8)
- DDTL (D-dopachrome tautomerase like)
- CDC20 (cell division cycle 20)
- RPLP1 (ribosomal protein lateral stalk subunit P1)
- VCX (variable charge X-linked)
- TAGLN (transgelin)
- ZNF740 (zinc finger protein 740)
- SNU13 (small nuclear ribonucleoprotein 13)
- IMPDH2 (inosine monophosphate dehydrogenase 2)
- USH1C (USH1 protein network component harmonin)
- TRIP10 (thyroid hormone receptor interactor 10)
- ZNRD2 (zinc ribbon domain containing 2)

Decreased expression (110):
DUSP3, DHRS2, CDCA2, SMCO4, MAPK1, ZNF404, C12orf75, PALLD, SPECC1L, PARD6G, MIEN1, GNPTAB, ADI1, PLPBP, HDAC1, STMN1, PARP2, QDPR, CCNF, AK2, COPS3, DUSP7, QPRT, CBX1, CDC42SE1,
PPP2R1B, TMEM50A, TMEM167B, ALDH9A1, DEDD, KTN1, RPL32, DPH3, SOX4, CALM2, BOD1, TSKU, PVR, ATG12, BAG3, ZNF592, TRO, CDK2AP1, UBE2Q1, RAVER1, MRPL30, LSM14A, CERK, PTBP3, CFH,
AFDN, RPL11, MAP1LC3B2, MRAS, MRPL46, EFR3A, VPS33B, AGO1, WBP1L, RPS12, RGMB, ACTL6A, EFNA1, SMIM10L1, PARK7, CASP3, WDR55, SLC19A1, HMGCR, PWWP3A, CLEC16A, ARHGEF17, DDB1, YWHAQ, S100A13,
CANX, TTPAL, FZD9, ITM2C, PDS5A, CHST14, ACTG1, MTMR12, ATPAF1, GPSM3, ANXA7, SIRPA, DYNC1H1, RSU1, LRP3, WDR82, DDX5, EGLN2, FUCA2, YWHAH, STOM, UBALD2, VPS26A, TXNL1, ATP6V1E1,
CCZ1B, TRA2B, AQR, FLAD1, ZHX3, RAB31, SRGAP2, RRM2, CDC45, PABPN1
